Gene set: Freshly Isolated Germinal Center GSE128710 4
Species: Mus musculus
Database: Enrichr library RNAseq Automatic GEO Signatures Mouse
Study: GSE128710
Set type: genes differentially expressed between conditions of a GEO RNA-seq study

Up-regulated or higher (250):
Rfc5, Fcrl5, Dlgap5, Cdc25a, Diaph3, Cfp, Bub1, Dhfr, Ckap2l, Tpx2, Slamf9, Tcf19, Rps6ka1, Fdps, Mcm3, Spn, Tufm, Hspe1, Zbtb32, Timeless, Zwilch, Sdhd, Alpl, Itgb1, E2f1,
Cdc20, Plk1, Ywhae, Ezh2, Ppil1, Ckap2, Hmgb3, Slc25a4, Got2, Mrpl18, Ppa1, Prr11, Creb3l2, Lig1, Egr1, Nlrc5, Oxct1, Ticrr, Arhgap11a, Kif4, Cdca3, Cyp51, Clspn, Cdca8, Npm1,
Fanci, Ncapd2, Snx11, Tent5c, Cdca7, Cpd, Tmem154, Prim1, Lrrc40, Mki67, Gtse1, Zfp207, Il6ra, Actg1, Psma1, Chaf1a, Mms22l, Dtl, Kntc1, Plac8, Mpeg1, Dnmt1, Ncapg2, Mcm2, Lman1,
Cenpf, Mcm5, Stil, Ska1, Grn, Plscr1, Cenpe, Tuba1b, Brca1, Mybl2, Selenoh, Espl1, Eno3, Chaf1b, Mcm7, Cbx3, Tfdp1, Aspm, Pola1, Nsd2, Atp13a2, Slc43a3, Cdca2, Kif23, Psap,
Foxm1, Pola2, E2f8, Rrm2, Dut, Stmn1, Pycard, Kif14, Mcm4, Csf2rb, Prim2, Smc4, Cdc6, Derl3, Cep55, Bard1, Cks1b, Aurka, Slc25a19, Lmnb1, Spc24, Cnih1, Hspd1, Tpi1, Timd2,
Pdk3, Ccnb2, Cct4, Vps26b, Rcc1, Kif2c, Ttf2, Tubb5, Nusap1, Rbmx, Ccna2, Asf1b, Cit, Tmpo, Niban3, Cd44, Uhrf1, Mrpl49, Txn1, Kif22, Sfxn1, Kif20a, Mcm6, Rrm1, Top2a,
Tacc3, Cd36, Pttg1, Lsm2, Acadl, Ndc80, H2az1, Ccnf, Sirpa, Fbxo5, Cd300lf, Rfc4, Rad54l, Cnot9, Septin9, Tipin, Casp4, Hpse, Mrpl9, Hirip3, Incenp, Prc1, Ccnb1, Tk1, Kif18b,
Ahcyl, Wnt10a, Idi1, Hmgb2, Nuf2, Kif15, Nudcd2, Ighg1, Kifc1, Bloc1s2, Cenpn, Hmmr, Bub1b, Smc2, Pcna, Gm13394, Kpna2rt, Rnaseh2b, Ctsb, Scd2, Ece1, Kif11, Gmnn, Fads1, Psat1,
Vdac1, Plp2, Mrpl42, Ccne1, Pclaf, Pole, Sp140, Abcb1b, Kcnn4, Mt1, Mcm10, Nek2, Hat1, Rangap1, Knstrn, Shisa8, Ube2c, Srsf1, Birc5, Dhcr24, Fh1, Racgap1, Lck, Cdca5, Rfwd3,
Rassf4, Tmem14c, H2ax, Gm7336, Arhgap19, Vdac3, Mad2l1, Tyms, Ung, Aurkb, Cenph, Paics, Sae1, Cdc45, Zfpm1, Cdk1, Ncaph, Fancd2, Casp3, Spag5, Bid, Nmral1, Melk, Ran, Ncapd3

Down-regulated or lower (249):
Abca1, Abcg1, Abhd16a, Abhd2, Abl2, Ackr3, Acvr1b, Adrb2, Aff4, Ahnak, AIM1, Akap13, Antxr2, Apoe, Arhgef3, Arid5a, Ash1l, Atf3, Atp1b1, Atp8a1, Bach2, Bbx, Bcl6, Bcl9l, Bicra,
Bicral, Birc3, Birc6, Bltp1, Brwd1, Cacna1e, Cacna1i, Casz1, Cd55, Cd93, Cdkn1a, Cebpb, Cfap43, Chd2, Chd6, Chst10, Chst11, Cirbp, Cnn3, Cnr2, Cobll1, Coq8a, Cplx2, Cpm, Crebbp,
Crebl2, Crem, Csrnp1, Cxcr5, Ddx3y, Dennd3, Dennd4a, Dgkd, Dmwd, Dnajb2, Dnajb5, Dtx1, Dusp10, Dusp16, Dusp5, Ebf1, Eeig1, Eif2ak3, Ell3, Emid1, Errfi1, Ets1, Fam43a, Fchsd2, Fosl2,
Foxo1, Fry, Fryl, Gch1, Gdf11, Gem, Gpr132, Grk3, Gse1, Gvin2, Gvin4, H1f2, Hck, Helz2, Herc2, Hes1, Hexim1, Hivep2, Hs3st1, Hvcn1, I830077J02Rik, Icosl, Iglv3, Il2rg, Il4ra,
Il6st, Il9r, Ildr1, Inpp5a, Irak3, Irf1, Irs2, Itgb3, Itpkb, Jmy, Junb, Jund, Kat6a, Kdm2a, Kdm5b, Kdm5d, Kdm6b, Kif21b, Klf13, Klf4, Klf7, Klf9, Kmt2a, Kmt2c, Kmt2d,
Kmt2e, Kmt5b, L1cam, Lats2, Leng9, Litaf, Lpcat1, Ltb, Lyst, Macf1, Mafk, Maml1, Map2k1, Map3k9, Marcksl1, Mast4, Med13l, Micall1, Mideas, Mycbp2, Myl4, Mylip, Nedd9, Neurl3, Nfatc2,
Nfkb2, Notch2, Nr1d2, Nr4a1, Nrarp, Nuak2, Osgin1, Otud1, Pacs1, Pakap, Pag1, Pde2a, Pde4d, Peak1, Peli1, Phf1, Pik3r1, Pim3, Pitpnc1, Pitpnm1, Plec, Plk2, Pltp, Pnrc1, Pou6f1,
Ppp1r16b, Ppp1r9b, Prf1, Prkce, Pkd1, Ptk2b, Ptp4a3, Ptpn14, Pxk, Rabac1, Ralgds, Rasgrp2, Rflnb, Rnf144a, Rnf145, Rnf213, Rrad, Rybp, S1pr1, Satb1, Sdc4, Sema5a, Sema7a, Serinc5, Setbp1,
Sh3pxd2a, Ski, Slc14a1, Smad3, Smad7, Smap2, Smarca2, Snx29, Snx8, Socs3, Socs5, Sorl1, Spata13, Spns2, Ssh2, St6gal1, Tada2b, Tamalin, Tet3, Tgif2, Thbd, Tlr9, Tnfrsf1b, Tnrc6b, Tob2,
Traf4, Treml2, Trib2, Trio, Trp53inp2, Tsc22d2, Ttc28, Tulp4, Txnip, Ubc, Ube2d1, Usf3, Vps13d, Vps37b, Whrn, Zbtb10, Zbtb18, Zbtb4, Zc3h10, Zfp608, Zfp652, Zfp831, Zfp869, Znfx1
